Gene set: FTCD
Species: Homo sapiens
Database: Harmonizome dataset LINCS L1000 CMAP CRISPR Knockout Consensus Signatures
Description: formimidoyltransferase cyclodeaminase. The protein encoded by this gene is a bifunctional enzyme that channels 1-carbon units from formiminoglutamate, a metabolite of the histidine degradation pathway, to the folate pool. Mutations in this gene are associated with glutamate formiminotransferase deficiency. Alternatively spliced transcript variants have been found for this gene.[provided by RefSeq, Dec 2009] (NCBI Entrez Gene Database, 10841)
Link: https://ncbi.nlm.nih.gov/gene/10841
Set type: gene perturbation
Association: gene-gene associations by differential expression of gene A following perturbation of gene B
Measurement: gene expression by L1000 assay

Increased expression (250):
OXA1L, SERPINB2, MTUS1, TSPAN8, DAPK1, DNAJA3, ADI1, HOPX, ITGA6, IFI27, XIC, SPARCL1, MGLL, ALDH1A1, CA2, FABP4, GATA6, MECOM, RGS5, EGR3, MALL, LGR5, PODXL, CHST15, LAMP5,
AKAP12, REEP1, TGFBR3, EMX2, PDZD2, HSPA1A, PCSK5, HMGCS1, LOXL1, HOXC6, PEG3, LMO2, PSMB8, F2RL1, SLC16A1, OXTR, EMP1, PKP2, ABLIM1, ANXA3, CAB39, ALDH1A3, COL14A1, TOX, TLCD3A,
PLCE1, H2AC25, PRSS3, PLSCR4, DGLUCY, ETS2, RESF1, MFHAS1, ALOX15B, FSTL1, LPIN1, MEIS1, ANKRD10, GMDS, RASSF2, ZBED2, FABP5, SOX17, TMEM176B, KRT14, KLK8, CXCL11, MN1, MCL1, CD34,
APOLD1, ATF3, RBMS1, PMEPA1, EHF, PXDN, NPY, MYO1C, EREG, SFRP1, FOSL2, FKBP1B, XK, LAMC2, EIF5, DAAM1, CDH6, AREG, SELENOP, RBM47, SLC1A3, UBE2L6, NCK1, CDC42EP3, KLK7,
TLE1, AQP1, C2CD5, CLIC5, DIPK1A, KLF6, SPATS2L, GAS1, FRS2, AK4, TFPI, PRDX1, C7, LAMP3, SFRP4, CLDN10, S100A7, HAND2-AS1, OAS3, LY6D, LCP1, CD164, SLC39A8, ZNF423, KLF5,
CALML5, RNASE1, TLE4, PNMA2, ZFP36, CCL20, PDGFRL, MEN1, LAMA4, FGFR1, ANO1, SEC62, DCN, MFAP5, SMC1A, SULT1C2, PALMD, ZSCAN31, LRIG1, KLK11, TJP2, CFI, PTK2, CGRRF1, IL20RA,
TBC1D8, ID2, SPRY1, LDLR, FZD5, GABPB1, EGR1, PRPF3, CXCL3, FGF13, VSNL1, KCTD12, ARHGEF10, VWF, PDE4B, KHDRBS3, NEDD9, TWIST1, TNFAIP6, SCGB1D2, AMACR, PAPSS2, KCNJ2, RAPGEF5, LAMA3,
SERPINB5, MARCHF7, RFC2, GATM, KLF4, UTRN, CD59, DENND4C, ESRP1, GULP1, CD99, PBK, SRC, GNAQ, MPPED2, GNAI1, CDH5, MPC2, OLFML1, CERS6, SLC7A11, MAP7, IQGAP2, TAP1, DOCK9,
BMAL2, CRIP1, JAK1, BCAT1, ANK2, CXCL5, ZNF551, IL15, GSTP1, ARID4A, RET, MYBPC1, GPC4, TMOD1, TFAP2C, TACC1, DRC9, FBXL12, FNBP1, PPP2R2B, GCH1, IRF1, TMSB15A, H1-0, KDM6A,
APOD, MMP10, ACAA1, GYPC, TSPYL5, SGCB, XPO7, TRIM16, RBM5, AVIL, CD93, KCNE4, BEX1, IFI44L, FLNA, GOLM1, KLK5, SPINK5, EFNB2, PLXNA2, ENPP2, DPYSL2, BAZ2B, RPP14, RCOR1

Decreased expression (248):
TMEM158 NELL2 NFKBIE MAGEA3 LXN VEGFA IKBKE WFDC1 SERPINF1 CCP110 CXCL13 SLC25A13 GNAS RAP2A CHP1 RBL2 RPA3 ASNS PRAME ALOX5 TNC SLC25A15 E2F2 TIMM22 COL11A1
CPA3 TXNIP SORD KDM5D PLK1 HGF EEF1A2 KCNJ16 TFPI2 PFN2 HMGN4 SUPV3L1 UCP2 S100A11 EFHD1 COL2A1 PTGS2 PPIB ENPP1 DLX5 PAK1 RAB13 DERA XYLT1 NPTX2
KRT19 ZNF331 MAGEA12 PARK7 CHST2 CNPY3 COL6A1 VAMP8 NTS G0S2 S100P BLTP2 DUSP3 ISYNA1 BPIFA1 CD38 ROBO1 RPS4Y1 KLRB1 KLF11 GALNS HAMP HLA-DQA1 BAG3 SPINK4
ABHD6 IRF4 MYBL1 MB HSPB8 GSTO1 PTP4A2 ID1 MMP9 MXRA8 IL2RG BASP1 CTSW ENTPD1 PPP1R2 FLOT2 HIRA COMMD8 DEFA4 CST7 ARMCX2 G6PC3 FAM3C BTG3 SOHLH2
JCHAIN CD96 CYBA ADAM19 CCNB1 SLC7A5 EIF1AY MARCHF1 ASB13 ORAI3 IL7R FIS1 TXNDC9 GSTM3 SVIL ANGPTL2 LGALS1 PDE4D SERPINA7 GPC1 PDE4A NOTCH3 LRRC15 NAMPT RB1
TMT1A TBC1D9 HAL PIN1 CD3D LY6E ARG2 ATP5MF SNX7 HK2 CITED1 MPO MAN1C1 PIH1D1 MGAM ALG8 PDAP1 TRAPPC3 TRIP13 TBXA2R ANXA6 SIRT3 GGH COL6A2 CGA
LINC00339 CLC TPST2 RANBP1 COA3 ZNF580 PTTG1 GRIA2 DNASE1L3 STAB1 KRT18 HGSNAT KAZN COTL1 AGPAT1 PSMB3 MAZ DCPS CCNI F3 SPINT2 TGFB1 NFAT5 PTGDS LCN2
TENT4A ACP5 HMGN2 CD48 TDO2 ITGAE ZNF804A PLPPR1 C1orf54 RBX1 CLEC10A CES1 TADA2A EOGT MS4A3 HNRNPL PARM1 IFT20 ITGA8 CLNS1A NIT2 ITM2B COXFA4 DDX3Y DCP2
SDHAF3 PFN1 STC1 DNAJC15 MAGEA10 RCAN1 CD74 CCND2 TGFBI ZNF785 DBF4 SMYD2 APOBEC3B PPP2R1B ARPC1B CD300A APOB DYNLT3 TMX4 HTATIP2 SPCS3 OLFM4 MEA1 BLNK CAMK2N1
IRX5 CTSB BMP5 HABP2 PZP TBL1X NDUFB2 TPSAB1 ZDHHC4 A2M VIPR1 TAF6 MAD2L1 AEBP1 BCAS3 SPTSSA GPX3 SCO2 C4BPB SLC20A1 TENT5C MFAP3L SLC17A7
